# cycloserine

Organism: Homo sapiens
Source: Harmonizome dataset LINCS L1000 CMAP Chemical Perturbation Consensus Signatures
Set type: small molecule perturbation
Association: gene-small molecule associations by differential expression of gene following small molecule perturbation
Measurement: gene expression by L1000 assay

Increased expression (8):
DCAF13, RBM34, PAX5, RGS9, GPATCH8, UBE2I, GNG11, GFPT2

Decreased expression (8):
ZNF710, DYNC1I2, CASP10, ZMYM2, KALRN, GASK1B, DIPK1A, DFFA
